Organism: Mus musculus
Source: Enrichr library Gene Perturbations from GEO
Set type: genes differentially expressed after knockdown, knockout, mutation or overexpression of the named gene
Resource: http://www.ncbi.nlm.nih.gov/geo/

Up-regulated or higher (355):
1110004F10Rik, Aamp, Aars1, Aarsd1, Aco2, Adh5, Ahcy, Ahsa1, Aifm1, Akr1a1, Akr1b1, Aldh9a1, Alg5, Anapc5, Anp32e, Anxa3, Anxa5, Ap3s1, Apex1, Aprt, Arhgdib, Asf1b, Atad3a, Atp1b3, Atp5f1a,
Atp5f1b, Atp5f1c, Atp5mc3, Atp5me, Atp5pd, Atp5pf, Atp5po, Atp6v0d1, Atp6v1b2, Bag1, Bcap29, Bop1, C1qbp, Cacybp, Calr, Ccna2, Cct2, Cct3, Cct5, Cct7, Ccz1, Cd48, Cdc123, Cdk1, Cdk2ap1,
Cdk4, Cetn3, Chchd4, Clec7a, Clns1a, Clp1, Clptm1l, Clta, Cop1, Copa, Copz1, Cox4i1, Cox5a, Cox5b, Cox6b1, Cox6c, Cox7a2, Cpa3, Cse1l, Csf1r, Csf2rb2, Cst7, Ctsd, Ctsg, Ctss,
Ctsz, Cyc1, Dbi, Dcaf13, Ddb1, Ddx1, Ddx39a, Dnajc10, Dnajc8, Dstn, Eef1d, Lbp, Eif3b, Eif3g, Eif4a3, Eif4g1, Eif5a, Eif6, Emb, Eno1b, Esd, Etfb, F13a1, F2r, Fbl,
Fen1, Ffar2, Fh1, Fkbp2, Flot2, Fsaf1, Fut8, Galk1, Gapdh, Gar1, Gars1, Gart, Gcsh, Glod4, Glud1, Cycs, Gm10709, Gm16374, Gm3579, GM3601, Gm6788, Gm8096, Gnl3, Got2, Gpi1,
Gpx1, Grn, Gusb, H2ac23, H2az1, H2bc13, Hadhb, Hat1, Haus1, Hdgf, Hdc, Hexa, Hint1, Hmgn1, Hmgn2-ps1, Hp, Hsd17b11, Hsp90aa1, Hsp90ab1, Hspa5, Hspa9, Hspd1, Hspe1, Idh2, Idh3g,
Ifitm1, Igfbp4, Igh-VJ558, Iglv1, Igsf8, Ilk, Ipo7, Iscu, Itm2c, Kars1, Klhl5, Kpna2, Lactb, Lamp1, Lap3, Larp1, Ldha, Lgals1, Lig1, LOC100048552, Lonp1, Lrrc59, Ly6c1, Lyar, Lyz2,
M6pr, Manf, Mapkapk2, Mcm5, Mdh2, Med8, Mesd, Micos10, Mif, Mmp8, Mogs, Mpo, Mrgpra2a, Mrpl13, Mrpl47, Mrpl58, Mrps14, Ms4a3, Ms4a6c, Muc13, Mybbp1a, Naa20, Napsa, Nars1, Drg1,
Ndufa12, Ndufa8, Ndufa9, Ndufb3, Ndufb6, Ndufb8, Ndufs2, Ndufs6, Ndufv1, Ndufv2, Nfs1, Nhp2, Nme1, Nme2, Nop56, Npc2, Nsf, Nsun2, Nucb1, Nudc, Nup210, Nup37, P4hb, Pa2g4, Paics,
Park7, Parl, Pcca, Pdap1, Pdcd6, Pdia6, Pebp1, Pfdn6, Pfkl, Pgam1, Pgd, Pgk1, Phb1, Phgdh, Pkm, Plac8, Plod3, Polr2l, Polr2m, Ppa1, Ppia, Ppm1g, Ppp1ca, Ppp2r1b, Prdx1,
Prpf19, Prps1, Prtn3, Psat1, Psma2, Psma3, Psma4, Psma5, Psmb4, Psmb5, Psmb6, Psmb7, Psmb8, Psmc2, Psmc3, Psmd1, Psmd12, Psmd13, Psmd14, Psmd2, Ptma, Qdpr, Rab5if, Rad23b, Rars1,
Rbm3, Rexo2, Rnf10, Rnf149, Rpa1, Rpl4, Rpl6, Rpl8, Rpn1, Rpn2, Rps27l, Rrp15, Rrs1, Ruvbl1, Rwdd1, Samm50, Scarb2, Sdha, Sdhb, Selenoh, Sell, Selp, Serpina3g, Serpinb1a, Slc25a3,
Slc25a4, Slc25a5, Slc3a2, Snrpd2, Snrpe, Snx17, Spcs2, Srp54a, Srp68, Ssr1, Suclg1, Syce2, Tars1, Tbcd, Tdg, Tgfbi, Timm10, Timm23, Timm50, Tipin, Tjp1, Tkt, Tmed9, Tmem147, Tpi1,
Tpm4, Trap1, Trem3, Trim28, Trip13, Tspo, Tuba1a, Tuba4a, Tubb5, Txn1, Tyrobp, Ube2l3, Uba52, Uchl5, Uck2, Ugt1a10, Uqcrb, Uqcrc1, Uqcrc2, Uqcrfs1, Vcp, Vdac2, Vim, Xbp1, Xpnpep1,
Xpot, Yars1, Ybx1, Ybx3, Ywhae

Down-regulated or lower (245):
Hhex Rps3 Mndal Kctd12 Zfp982 Adnp Gas5 Bex1 H2-Q6 Gm10335 Rps27rt Tspan13 Rpl39 Prim1 Dntt Rbm7 Rpl31-ps12 Rps13 S100a9 Arln Pisd-ps3 Srsf5 LOC100503721 Tprg1l S100a8
Ear12 Evi2b Nr4a1 Dennd4c Mycbp2 Slc38a2 Xpo7 Tpt1 Trim30a Neat1 Saraf Cd93 Rbbp7 Smim14 Rpl3 Mfng Tceal9 Rps19 Snhg8 Gnai3 Tgtp1 Eif4a2 Hbb-b1 Clk1 Ppil4
Actb Cggbp1 Ptprc Etnk1 Ngp 3930401B19Rik Jun Mast3 Rbm43 Arid2 Mpeg1 Eif4g2 Hsph1 Hspa8 Jmjd1c Arhgef18 Picalm Zfp36 Stk17b Trp53inp1 Tmt1a Birc2 Upf3b Zzz3 Ear2
Rgs18 Rpl9 Rpl23 Paip2 Ddx50 Cd24a Rack1 Parp14 Rpl13a Chordc1 Ppp1r15a Dapp1 Gabarapl1 Gdi1 Ddx5 Gltp Eef1g Slc2a3 Pabpc1 Gprasp1 Rgs1 Ifi44 Rplp0 Kit Ccng2
Adgrl4 Erdr1x Rps28 Dnaja1 Dusp2 Dnajb9 Ppm1b Pde4b Dnajb1 Elf1 Eef1a1 6430706D22Rik Fam13b BC094435 Igtp Mylip Rps4x Ubc Gm19579 Ankrd13a Xist Fos Ddx17 Ccnl1 Gimap6
Ccl3 Tut7 H2-L Ripor2 Eif1 Zeb1 Marchf6 Rps3a1 Ctla2b H3f3b Retreg1 Ifih1 Rhob GM19558 Rsad2 Oasl2 Luc7l3 Rgs2 Pink1 Rps6-ps4 Zfp871 Jak1 Xrcc6 Zmynd8 Pnpla8
Kat6a Ero1a Rpl21 Rps18-ps6 H2ac25 Gbp7 Slfn8 Tsc22d1 Hoxa9 Igkv6-23 Rpl26 Ifi203 Plk2 Rpl17-ps9 Sesn1 Atp11b Satb1 Btg1 Mcl1 Pcna Pisd Rpl15 H2-Q7 Rpl37a Rps14
Zfand5 Ctla2a LOC100044627 Tuba1b Shisa5 Hemgn Egr1 Mki67 Srgn Dnajb4 Zc3h11a B230219D22Rik Ddx4 Tfam Adgrg3 Gdi2 Acadm Abhd4 Cox7a2l Rpl5 Lmo2 Tspan32 Rcsd1 Crlf3 Gkap1
Ubb-ps Epc1 Dock2 Atad2b Cytip Wnk1 Tnfaip8 Gpbp1 Serinc3 Itm2b C78339 Ermap Camp Ca1 H2-T23 Stmn1 Pnrc1 S100pbp Ldhb Ddit4 Ca2 Ltf Crot Dennd5a Zfp36l2
Ramp1 B2m H3f5 Itih5 Nedd4 Mcm6 Nbr1 Flt3 Gm10268 Rps27a Foxj3 Oxr1 Zfp53 Trim33 Calm2 Ier2 Gm16409 Rmnd5a Gm5805 Sla

Gene list: Gfi1 KO mouse GSE20282 sample 174
Study: GSE20282
